glioblastoma UMLS CUI-C0017636 human GSE15824 sample 863
Homo sapiens, Enrichr library Disease Perturbations from GEO

Study: GSE15824
Set type: genes differentially expressed in disease samples or models against controls
Resource: http://www.ncbi.nlm.nih.gov/geo/

Up-regulated or higher (284):
A2M ABAT ACTB ACTG1 ACTN1 ADGRG1 AGT ALDH9A1 ALDOA ANOS1 ANXA1 ANXA2 ANXA5 APEX1 APOC1 APOE ARF4 ARHGAP36 ARHGEF6 ARL6IP1 ARMCX1 ARPC2 ATP5F1A ATP5F1C ATP5PB
B2M BCHE BEX1 BTG1 BTN3A2 C1QB C1S C3 C6orf62 CAV1 CBX3 CD163 CD24 CD63 CDC123 CDK4 CEBPB CEBPD CETN2 CHI3L1 CHI3L2 CKS2 CLU CMPK2 CNRIP1
COL1A2 COL4A1 COPG2IT1 CORO1C CRNDE CXCR4 CYFIP1 DBI DDX5 DEK DPY19L3 DYNLT1 EEF1A1 EEF1A1P9 EEF1G EFEMP1 EGR1 EIF3E EIF3L FABP7 FAU FCGBP FHL1 FN1 FTL
GADD45A GARS1 GBE1 GBP1 GBP2 GEM GGCT GJA1 GMNN GNG10 GNG5 GOLIM4 GPX1 GPX3 H2AZ1 H3-3B H4C3 HAT1 HEXB HEY1 HIF1A HLA-A HLA-B HLA-C HLA-DPA1
HLA-DRA HLA-DRB1 HLA-DRB5 HMGB2 HMGN1 HMGN2 HNRNPA1P10 ID3 ID4 IFI16 IFI30 IFI44L IFIT1 IFITM3 IGDCC4 IGFBP3 IGFBP7 IL13RA2 IRF2BPL IRS2 ITGAV KARS1 KCTD12 KLRC1 KPNA2
LAP3 LAPTM4A LAPTM5 LDHA LDHB LGALS1 LGALS3 LHFPL3 LOC100507328 LPL LRRC8A LTF MACF1 MAFB MAGED1 MALAT1 MAML2 MEST MFSD1 MIR9-2HG MLLT11 MMADHC MRPL3 MT1X MT2A
MTHFD2 MTPN MX1 MYL6 NACA NAMPT NARS1 NBPF10 NBPF11 NBPF15 NBPF9 NCOA4 NELL2 NIPSNAP2 NME1 NMI NNMT NPC2 NPM1 NPTN NTRK2 NUDT11 OAZ1 ODC1 OS9
OSBPL11 PABPC1 PABPC3 PABPC4 PAM PCNA PDGFRA PHYH PIK3R1 PMP2 PON2 PPIB PPIE PRDX4 PROS1 PSMA4 PSMA6 PSMC6 PTN PTPRZ1 PTTG1IP PTX3 RAB13 RAB31 RAN
RASD1 RBBP7 RCN1 RCN2 RGS1 RND3 RNF19A RPL12 RPL14 RPL15 RPL17 RPL23 RPL24 RPL27 RPL32 RPL39 RPL4 RPL41 RPL5 RPL6 RPL9 RPLP0 RPLP0P6 RPLP1 RPN2
RPS18 RPS2 RPS3 RPS3A RPS4X RPS7 RPS8 RPSA RRAGD RRM2 RSL24D1 RTRAF S100A10 SAT1 SAXO6 SCG2 SCP2 SDCBP SEC11A SELENOK SERPINA3 SH3BGRL SLC35E3 SNRPG SNX10
SOD2 SPARC SPARCL1 SRP14 SRP9 TAC1 TBCA TCIM TIMP1 TMA7 TMEM100 TMEM123 TMEM255A TMEM263 TMSB10 TMSB15A TMX1 TOMM5 TRIT1 TSPAN13 TSPAN31 TSPAN6 TUBB2B UBA2 UBL5
VCAM1 VIM VSIG4 WWTR1 XIST XPOT YBX1 ZEB1 ZNF711

Down-regulated or lower (316):
ABCA8, ABHD17B, ADD3, ADIPOR2, AIF1L, AK5, ALCAM, AMER2, AMOTL2, ANK3, ANKRD40, ANKS1B, ANLN, ANP32B, APLP1, APOD, APP, ARHGAP21, ARHGEF37, ARLN, ARRDC2, ARRDC4, ASPA, ATG4C, ATP1B1,
ATP5ME, ATP6V0E2, ATP8A1, B3GAT1, BACE1, BCAS1, BIN1, BTBD3, C12orf76, C18orf32, C1orf122, C1orf198, C21orf91, CA2, CALM1, CAMK2N1, CAPN3, CARNS1, CCP110, CDKN1B, CERS2, CFL2, CHN1, CLDN11, CLDND1,
CNDP1, CNP, CNTN2, COBL, COL4A5, COX4I1, CPOX, CRYAB, CSRP1, CTNNA3, DAAM2, DBNDD2, DCAF6, DDHD2, DENND5A, DHCR24, DIP2B, DNAJB2, DNAJC6, DPYSL2, DYNC1I1, DYNC1I2, DYNC1LI2, DYNLL1, EDIL3,
EFHD1, ELOVL1, ELOVL7, EMC2, ENDOD1, ENOPH1, ENPP2, ENPP4, EPB41L3, EPS15, ERMN, ERMP1, EVI2A, FAM107B, FAM13C, FAM171A1, FAM177A1, FDFT1, FEZ1, FGF1, FIS1, FMNL2, FNBP1, FNTA, FOLH1,
FOXN2, FTH1, FTH1P5, GABARAPL2, GABARAPL3, GLDN, GLTP, GNAI1, GOLGA7, GPM6B, GPR37, GPRC5B, GRM3, HBA1, HBB, HEPACAM, HHATL, HHIP, HIPK2, HSP90AA1, HSPA1A, HSPA1B, HSPA2, HTRA1, IGIP,
INPP1, JAM3, KCNH8, KCNJ2, KIAA0930, KIF13B, KIF5B, KIF5C, KLHL2, KLK6, LAMP1, LAMP2, LANCL1, LARP6, LIMCH1, LINC00844, LIPA, LOC100505971, LOC100506725, LOC100506966, LPAR1, LRRC8D, MAL, MAN2A1, MAP4,
MAP4K4, MAP7, MARCKSL1, MBP, MEGF10, MOBP, MOG, MPDZ, MRFAP1, MSMO1, MT-CO1, MT-ND2, MT-ND3, MT-ND4, MT-ND6, MTURN, MTUS1, MXI1, NDRG1, NDUFB8, NEFL, NEK7, NICOL1, NIPAL3, NKAIN2,
NPC1, NRBP2, NT5DC1, NUAK1, OAT, OLIG1, OMG, OPALIN, OSBPL1A, PAIP2B, PAPSS1, PAQR6, PAQR8, PCDH9, PEBP1, PEX5L, PHACTR3, PIK3C2B, PIP4K2A, PKP4, PLCL1, PLEKHA1, PLEKHB1, PLEKHH1, PLLP,
PLP1, PMP22, POLR2I, PPM1B, PPP1R14A, PPP1R16B, PRDX1, PREX1, PRIMA1, PRKACB, PRR18, PRRG1, PTGDS, PTMA, PTP4A2, PTPRD, PTPRK, PTPRO, PXK, QDPR, RAB33A, RAB40B, RAP1GDS1, RAPGEF4, RAPGEF5,
RASSF2, RCAN2, RHOU, RNASE1, RNF13, RNF220, RPL21, RPL38, RPS12, RPS16P5, RPS26, RPS4Y1, RTN1, RTN3, RTN4, S100A13, S100A8, S100B, SCD, SCG5, SCHIP1, SEC14L5, SEC31B, SECISBP2L, SELENOP,
SELENOW, SEMA4D, SEPTIN4, SEPTIN7, SEPTIN8, SERINC1, SERPINI1, SH3GL3, SHTN1, SILC1, SLAIN1, SLC12A2, SLC24A2, SLC31A2, SLC44A1, SLC5A11, SLC6A1, SNHG6, SORT1, SOX10, SOX2-OT, SOX8, SPOCK1, SPOCK3, ST18,
STK39, STMN4, STXBP1, TALDO1, TARS3, TBC1D12, TBCB, TCEAL4, TCEAL7, TERF2IP, TF, TJP1, TMCC3, TMEFF1, TMEFF2, TMEM125, TMEM144, TP53INP2, TPPP, TPPP3, TRAK2, TRIM2, TRIM59, TTLL7, TTYH2,
TUBA1A, TUBA1B, TUBA1C, UBB, UGT8, USP31, USP54, VAMP3, VSNL1, WDR47, WSB2, YWHAG, YWHAQ, ZCCHC24, ZEB2, ZNF536
